# Naproxen_NCI-H2122

Organism: Homo sapiens
Source: Harmonizome dataset Tahoe Therapeutics Tahoe 100M Perturbation Atlas
Set type: drug perturbation
Association: gene-drug perturbation associations by differential expression of gene following drug perturbation
Measurement: gene expression by RNA-seq

Naproxen perturbation in NCI-H2122 cell line (Tahoe Therapeutics)

Increased expression (100):
- HSPA5 (heat shock protein family A (Hsp70) member 5)
- ITGB1 (integrin subunit beta 1)
- MKLN1 (muskelin 1)
- HNRNPU (heterogeneous nuclear ribonucleoprotein U)
- XPO1 (exportin 1)
- KDM3A (lysine demethylase 3A)
- HSP90AB1 (heat shock protein 90 alpha family class B member 1)
- ANKRD12 (ankyrin repeat domain 12)
- GOLGA4 (golgin A4)
- ZMYND8 (zinc finger MYND-type containing 8)
- ACTN4 (actinin alpha 4)
- DTNA (dystrobrevin alpha)
- ROBO2 (roundabout guidance receptor 2)
- PTPN14 (protein tyrosine phosphatase non-receptor type 14)
- HOOK2 (hook microtubule tethering protein 2)
- ZFAND3 (zinc finger AN1-type containing 3)
- DCBLD2 (discoidin, CUB and LCCL domain containing 2)
- RNF24 (ring finger protein 24)
- SRRM2 (serine/arginine repetitive matrix 2)
- SCD (stearoyl-CoA desaturase)
- SETD5 (SET domain containing 5)
- CLTC (clathrin heavy chain)
- MAP3K2 (mitogen-activated protein kinase kinase kinase 2)
- KMT2C (lysine methyltransferase 2C)
- TM9SF3 (transmembrane 9 superfamily member 3)
- ITCH (itchy E3 ubiquitin protein ligase)
- VMP1 (vacuole membrane protein 1)
- ESYT2 (extended synaptotagmin 2)
- TBL1XR1 (TBL1X/Y related 1)
- TAX1BP1 (Tax1 binding protein 1)
- AFDN (afadin, adherens junction formation factor)
- COG5 (component of oligomeric golgi complex 5)
- HSP90B1 (heat shock protein 90 beta family member 1)
- TMEM123 (transmembrane protein 123)
- MARCHF6 (membrane associated ring-CH-type finger 6)
- DSCAM (DS cell adhesion molecule)
- CDC73 (cell division cycle 73)
- GAPDH (glyceraldehyde-3-phosphate dehydrogenase)
- RORA (RAR related orphan receptor A)
- SMG1 (SMG1 nonsense mediated mRNA decay associated PI3K related kinase)
- GFPT1 (glutamine--fructose-6-phosphate transaminase 1)
- ANKRD17 (ankyrin repeat domain 17)
- PHF21A (PHD finger protein 21A)
- HNRNPC (heterogeneous nuclear ribonucleoprotein C)
- SRPK2 (SRSF protein kinase 2)
- VIM (vimentin)
- NCOA3 (nuclear receptor coactivator 3)
- NKD1 (NKD inhibitor of Wnt signaling pathway 1)
- PTK2 (protein tyrosine kinase 2)
- ERC2 (ELKS/RAB6-interacting/CAST family member 2)
- LRBA (LPS responsive beige-like anchor protein)
- GLG1 (golgi glycoprotein 1)
- SLC2A3 (solute carrier family 2 member 3)
- PDIA6 (protein disulfide isomerase family A member 6)
- RBM39 (RNA binding motif protein 39)
- SRSF11 (serine and arginine rich splicing factor 11)
- PACSIN2 (protein kinase C and casein kinase substrate in neurons 2)
- PTMA (prothymosin alpha)
- HNRNPA2B1 (heterogeneous nuclear ribonucleoprotein A2/B1)
- YWHAB (tyrosine 3-monooxygenase/tryptophan 5-monooxygenase activation protein beta)
- ZNF207 (zinc finger protein 207)
- MARK3 (microtubule affinity regulating kinase 3)
- STAT1 (signal transducer and activator of transcription 1)
- SERPINE2 (serpin family E member 2)
- SLC38A1 (solute carrier family 38 member 1)
- ATP2C2 (ATPase secretory pathway Ca2+ transporting 2)
- CUL3 (cullin 3)
- NUCKS1 (nuclear casein kinase and cyclin dependent kinase substrate 1)
- COPB1 (coat protein complex I subunit beta 1)
- ROCK1 (Rho associated coiled-coil containing protein kinase 1)
- SLC25A36 (solute carrier family 25 member 36)
- MAGI2 (membrane associated guanylate kinase, WW and PDZ domain containing 2)
- PTPN12 (protein tyrosine phosphatase non-receptor type 12)
- FUS (FUS DNA/RNA binding protein)
- GNPDA1 (glucosamine-6-phosphate deaminase 1)
- PCBP2 (poly(rC) binding protein 2)
- GARS1 (glycyl-tRNA synthetase 1)
- STK24 (serine/threonine kinase 24)
- LDHA (lactate dehydrogenase A)
- FN1 (fibronectin 1)
- BBX (BBX high mobility group box domain containing)
- ZNF638 (zinc finger protein 638)
- PGK1 (phosphoglycerate kinase 1)
- DYNC1H1 (dynein cytoplasmic 1 heavy chain 1)
- PABPC1 (poly(A) binding protein cytoplasmic 1)
- TMEM41B (transmembrane protein 41B)
- RBPJ (recombination signal binding protein for immunoglobulin kappa J region)
- FBXO11 (F-box protein 11)
- ENO1 (enolase 1)
- GCC2 (GRIP and coiled-coil domain containing 2)
- TPM3 (tropomyosin 3)
- TIAL1 (TIA1 cytotoxic granule associated RNA binding protein like 1)
- EEF2 (eukaryotic translation elongation factor 2)
- CNOT2 (CCR4-NOT transcription complex subunit 2)
- CTNNA1 (catenin alpha 1)
- LCOR (ligand dependent nuclear receptor corepressor)
- RPL7A (ribosomal protein L7a)
- MAP3K13 (mitogen-activated protein kinase kinase kinase 13)
- MCTP2 (multiple C2 and transmembrane domain containing 2)
- YAP1 (Yes1 associated transcriptional regulator)

Decreased expression (100):
- MYO1E (myosin IE)
- CEMIP (cell migration inducing hyaluronidase 1)
- IFIH1 (interferon induced with helicase C domain 1)
- MUC16 (mucin 16, cell surface associated)
- ERO1A (endoplasmic reticulum oxidoreductase 1 alpha)
- IGFBP3 (insulin like growth factor binding protein 3)
- PITPNC1 (phosphatidylinositol transfer protein cytoplasmic 1)
- MAST4 (microtubule associated serine/threonine kinase family member 4)
- STAT6 (signal transducer and activator of transcription 6)
- LAMB3 (laminin subunit beta 3)
- NR3C1 (nuclear receptor subfamily 3 group C member 1)
- PLAUR (plasminogen activator, urokinase receptor)
- PDE4D (phosphodiesterase 4D)
- TPM4 (tropomyosin 4)
- RIGI (RNA sensor RIG-I)
- SPAG9 (sperm associated antigen 9)
- LRRFIP1 (LRR binding FLII interacting protein 1)
- ZCCHC7 (zinc finger CCHC-type containing 7)
- ABHD17C (abhydrolase domain containing 17C, depalmitoylase)
- CD55 (CD55 molecule (Cromer blood group))
- STC1 (stanniocalcin 1)
- HLA-B (major histocompatibility complex, class I, B)
- INPP4B (inositol polyphosphate-4-phosphatase type II B)
- RPS20 (ribosomal protein S20)
- ASAP1 (ArfGAP with SH3 domain, ankyrin repeat and PH domain 1)
- RBM47 (RNA binding motif protein 47)
- ITPRID2 (ITPR interacting domain containing 2)
- PARD3 (par-3 family cell polarity regulator)
- HSP90AA1 (heat shock protein 90 alpha family class A member 1)
- BACE2 (beta-secretase 2)
- SLC24A3 (solute carrier family 24 member 3)
- EGFR (epidermal growth factor receptor)
- SMYD3 (SET and MYND domain containing 3)
- COL6A3 (collagen type VI alpha 3 chain)
- ADGRB3 (adhesion G protein-coupled receptor B3)
- ITGA2 (integrin subunit alpha 2)
- ZC3HAV1 (zinc finger CCCH-type containing, antiviral 1)
- AKAP12 (A-kinase anchoring protein 12)
- FER (FER tyrosine kinase)
- GPCPD1 (glycerophosphocholine phosphodiesterase 1)
- MDM2 (MDM2 proto-oncogene)
- OSMR (oncostatin M receptor)
- ANXA1 (annexin A1)
- OASL (2'-5'-oligoadenylate synthetase like)
- RPL35A (ribosomal protein L35a)
- MT2A (metallothionein 2A)
- DOCK5 (dedicator of cytokinesis 5)
- BRIP1 (BRCA1 interacting DNA helicase 1)
- SGIP1 (SH3GL interacting endocytic adaptor 1)
- BAIAP2L1 (BAR/IMD domain containing adaptor protein 2 like 1)
- LMO7 (LIM domain 7)
- CD44 (CD44 molecule (IN blood group))
- HLA-A (major histocompatibility complex, class I, A)
- ERBIN (erbb2 interacting protein)
- SOX4 (SRY-box transcription factor 4)
- PHLDB2 (pleckstrin homology like domain family B member 2)
- MMAB (metabolism of cobalamin associated B)
- PKM (pyruvate kinase M1/2)
- PAPOLA (poly(A) polymerase alpha)
- TUFT1 (tuftelin 1)
- PPP3CA (protein phosphatase 3 catalytic subunit alpha)
- EFNA5 (ephrin A5)
- SF3B1 (splicing factor 3b subunit 1)
- MAP1B (microtubule associated protein 1B)
- PRRC2C (proline rich coiled-coil 2C)
- SAMD4A (sterile alpha motif domain containing 4A)
- NALF1 (NALCN channel auxiliary factor 1)
- TBC1D15 (TBC1 domain family member 15)
- ATOSA (atos homolog A)
- RUNX1 (RUNX family transcription factor 1)
- PDE3A (phosphodiesterase 3A)
- MICAL2 (microtubule associated monooxygenase, calponin and LIM domain containing 2)
- RAB6A (RAB6A, member RAS oncogene family)
- PELI1 (pellino E3 ubiquitin protein ligase 1)
- NEDD1 (NEDD1 gamma-tubulin ring complex targeting factor)
- EIF1 (eukaryotic translation initiation factor 1)
- SEPTIN9 (septin 9)
- NFE2L2 (NFE2 like bZIP transcription factor 2)
- PTPRD (protein tyrosine phosphatase receptor type D)
- NABP1 (nucleic acid binding protein 1)
- MBOAT2 (membrane bound glycerophospholipid O-acyltransferase 2)
- HOMER1 (homer scaffold protein 1)
- SH3D19 (SH3 domain containing 19)
- ZNFX1 (zinc finger NFX1-type containing 1)
- PDLIM5 (PDZ and LIM domain 5)
- MBNL1 (muscleblind like splicing regulator 1)
- SETX (senataxin)
- ANTXR2 (ANTXR cell adhesion molecule 2)
- FRMD5 (FERM domain containing 5)
- CMIP (c-Maf inducing protein)
- DLG1 (discs large MAGUK scaffold protein 1)
- RPLP0 (ribosomal protein lateral stalk subunit P0)
- ELL2 (elongation factor for RNA polymerase II 2)
- RTN4 (reticulon 4)
- WASL (WASP like actin nucleation promoting factor)
- PLEC (plectin)
- POTEF (POTE ankyrin domain family member F)
- RAB11FIP1 (RAB11 family interacting protein 1)
- TBC1D5 (TBC1 domain family member 5)
- RICTOR (RPTOR independent companion of MTOR complex 2)
